Organism: Homo sapiens
Source: Enrichr library Sciplex Drug Perturbation Signatures 2025
Set type: genes differentially expressed after treatment with a drug or compound
Resource: https://jaspar.elixir.no/

Up-regulated or higher (498):
FUT8, ITGA3, SCAF11, WWTR1, FOXO3, GLG1, GSTM3, TMBIM6, TUBA1A, IP6K2, PAIP2, TFF1, LARP4, CSNK1A1, FNBP1, SPTAN1, H2BC6, PERP, STXBP5, ATP2B1, BATF, DTNA, ATP1A4, FTH1, ATP6V1G1,
BTN3A3, PTPRG, NEDD9, ACSL3, APPBP2, OTUD7B, FTL, LUC7L3, PIK3C2B, LYPD6B, FBXO42, CPNE3, TRIM26, RGS6, XBP1, DIPK2A, RHOB, PPHLN1, BASP1, SECISBP2L, SFXN2, RTL8C, IGF1R, HIF1A, TLK2,
RPL34, NUCB2, VCL, SERINC3, NOS1AP, RASSF8, GSR, H2BC8, SLC26A2, ATP11B, EGR3, SCYL2, KDM5B, ARFGEF2, TFAP2C, GRB2, ABHD17C, CPE, SYTL2, AFF4, SOD1, ABL2, TXNIP, ZSWIM5, ATP8B1,
ATXN1, GSN, PDIA4, ACER2, RPS2, ARFGAP2, DENND4A, CALU, SH3BGRL, PDE7A, PCLO, LASP1, TPT1, SASH1, ATP8B2, PGPEP1, LCOR, ELOVL7, SLC38A1, NUP210L, CDC42BPA, RALGAPA2, REEP5, WNK1, HRNR,
TTC3, EFR3A, KMT2C, QKI, MESD, KAT2B, CNKSR3, SNX2, ARPP19, ELAPOR1, TM7SF2, UBR5, EVL, DSCAM, ZBTB11, PYGB, ITPR2, MYOF, EEIG1, RPL39, FAM107B, CTBP2, ARSD, PPP1R12A, PABPC1,
TJP1, PPP1CB, NFAT5, ABHD2, LRBA, TGOLN2, PANK3, HEATR5B, HDGFL3, OS9, EDEM3, EVI5, PARN, EML4, RPL28, ITGB5, GINM1, UST, MYO9A, SHTN1, CELF1, RAD23B, SNED1, IQCN, RAB11FIP1,
SMIM14, RPS5, WDR44, CAMSAP2, PPM1D, NCOA1, OSGIN2, ATP5F1D, DCDC2, MACF1, PBX1, RPS28, KLF9, N4BP2L2, ATP9A, GOLGB1, SEC62, YTHDF3, IRS2, SCD, KAT6B, PNRC1, VEZF1, CSPP1, MYL12B,
CSTPP1, SLC39A10, UBE2H, STK40, STK24, CHML, MED13L, BLTP1, MXD4, EEIG2, AGO2, CDC50A, DNAJC1, KSR2, WIPI1, CSDE1, MAML1, HECTD4, KIAA0319L, TSC22D2, PLD3, RPS4X, SNX9, P4HA1, NR4A1,
SGPP1, DNPEP, ELP2, DNAJC13, SLC38A2, PDLIM7, GET1, ERBB3, TMSB10, NECTIN2, ADAMTS9, B4GALT1, CSNK2A2, GPR137C, RPL10A, UCP2, WEE1, PRCC, DMXL2, SIAH2, MBOAT1, EID1, MRPL13, GSPT1, KIAA1958,
RBL2, GLCCI1, ANAPC16, DYNC2H1, CD55, KLF6, SPOPL, GATA3, STXBP1, UBQLN1, TRPS1, MYLIP, R3HDM1, RPL37A, RNF10, KIF1B, EIF2AK3, GPRC5A, CEP95, BICDL1, PER2, SLC19A2, TPD52, RPLP1, XIAP,
TBC1D8, ZMYM2, MAPK10, RPS12, ADARB1, SERINC5, PAWR, TOB1, RPS6KB1, RPS11, SORT1, AKAP9, USP34, MBTPS1, NR4A3, YWHAZ, ZBTB10, RPL11, CLIC4, RAB10, DSTN, SEC24D, GREB1, ANK3, ALCAM,
CDYL2, CLU, REPS2, RAB14, PFDN5, THOC2, ZNF83, PKIB, STX12, FOXP1, DAPK3, RUSC2, CCDC186, NUMA1, PKM, NR1D2, RPS7, LRRFIP1, RRM2B, LARGE1, BMERB1, RACK1, GNAI2, WWP2, SLC12A2,
EPB41L5, MIDEAS, RPS8, CERT1, GDAP2, ZKSCAN1, RABGAP1, DHCR24, HEATR5A, STC1, STARD13, TAOK3, SPTSSB, ACYP2, DCTN5, PDE8A, RPL12, PCYOX1, LMCD1, SLC25A25, NPDC1, SFTPA2, SLC6A4, KDM3A, NCOA3,
MAN1A2, THOC7, LITAF, H2AC6, ABTB2, PIK3C2A, GCC2, CCDC6, NR3C1, TIAM2, SPIRE2, DUSP16, KRT8, SPPL2A, SLC39A6, TNRC18, EFL1, CDK19, KLF7, MYH9, MAP3K8, PSD3, DCAF7, RBM23, RPLP0,
GNPTAB, RDX, CYP20A1, RPS3, STAT3, CAND1, SBNO1, PREX1, XPNPEP3, LRCH3, ARID1A, OBSL1, USP43, CLDN3, FAM91A1, COBL, KRIT1, ZNF217, TMEM59, ARF4, SLC25A36, RETREG3, BRD2, EXOC6B, NRIP1,
CHPF, SPATS2L, BAG1, DNAJC5, N4BP2, CEMIP2, HACD3, ANO10, SDCCAG8, RYBP, WIPF1, JAK2, RPL18, BCL2, CRIM1, RBM6, NAV1, TBL1X, EGR1, MCCC2, NR4A2, NPC1, CLOCK, SH2D3A, NMD3,
MYO1E, ATOSA, MAP3K13, PPIC, POLR2A, SPTBN1, FLVCR2, ZSWIM6, H2BC5, PDCD4, APMAP, COX5B, CLINT1, SLC7A2, DCAF11, UBE2B, PRRC2B, APLP2, LDLR, UNC13B, PDLIM5, SPINT2, AKAP13, TRIM37, FERMT2,
MLPH, MMAB, TBC1D9, KIAA1217, RPL29, RPL7A, DZIP3, EXD3, ZNF609, SOX4, SVIL, RPS18, SECISBP2, CALM1, PATJ, SSBP2, ERC2, SETD5, PPM1H, ZMYM5, AFF1, MAPK8, SAMD8, RSL24D1, APPL2,
HERC1, FOXA1, ANKRD50, RPS15, MED23, DDI2, LRRC41, CRK, PHF14, MAPKAPK2, NHERF1, MEAF6, ACACA, DDHD1, UGDH, MICU2, MREG, VMP1, MACROD2, DCXR, RHPN2, IRX2, NBEA, MLXIP, SLC25A29,
TUFT1, ERRFI1, LARP1B, TAF1, TMEM150C, CLIP1, WWP1, ERV3-1, DHCR7, FZR1, PLEC, PIK3IP1, SLC43A2, MGAT4A, EIF4G3, PTPN12, RMND5B, CST3, RAB6A, PARD6B, JUP, TPCN1, EZR

Down-regulated or lower (499):
ABCA12, ABCC3, ABR, ACBD6, ACOD1, ADAMTS19, ADCY1, ADGRV1, ADIPOR2, ADNP, AK1, AKAP8L, ANKFY1, ANKRD11, ANKRD17, ANKRD28, ANLN, ANP32B, AP2S1, APBB2, APOD, ARHGAP11B, ARHGAP21, ARHGEF28, ARID4A,
ARMC9, ASAP1, ASCC3, ASH1L, ASPM, ATAD2, ATP11C, ATP2B4, ATP8A2, ATRNL1, ATXN2, ATXN7L1, AURKA, BARD1, BAZ1B, BCAS1, BCAS3, BMP7, BMPR2, BPTF, BRCA1, BRCA2, BRF1, BRIP1, BUB3,
CABIN1, CACNG4, CADM1, CADPS2, CALCR, CALM2, CALR, CAMK1D, CAPZA1, CAPZB, CASP8AP2, CBFA2T3, CBX1, CBX5, CCDC170, CCDC57, CCNB1, CCND1, CCSER1, CDC27, CDC73, CDK4, CDK5RAP2, CDT1, CELSR1,
CENPB, CENPF, CENPP, CHCHD3, CHD1L, CHD9, CHLSN, CKAP5, CLASP1, CLSTN2, CLTC, CMIP, CMSS1, CNNM2, CNOT4, COG8, COP1, COX4I1, COX8A, CPA6, CPT1A, CRADD, CREBBP, CSE1L, CTNNA1,
CTSD, CUEDC1, CUTA, CUX1, CXXC5, CYB561, DBF4B, DDB2, DDX27, DDX56, DENND1A, DEPDC1B, DFFA, DGKH, DHDDS, DHTKD1, DIAPH2, DIAPH3, DIP2A, DIP2C, DLGAP5, DNM2, DNMT1, DNMT3A, DOCK7,
DPEP2, DSPP, DTNB, DYNC1H1, DYRK1A, E2F3, ECPAS, EEF1A2, EFNA5, EHBP1, EHMT1, EIF2AK2, EIF3B, EIF3H, ELF4, ELOVL1, ELOVL6, EMP2, ENAH, ENO1, EPHA4, EPN2, EPS15L1, ERBIN, ESR1,
ESRP1, ESYT1, EXOC4, EYA2, FAF2, FAM120B, FAM168A, FAM222B, FANCA, FANCI, FAU, FBXL17, FGF12, FGF13, FKBP4, FLNA, FMN1, FNDC3B, FOXK1, FRYL, G2E3, GABPB2, GALNT10, GALNT6, GAPDH,
GAREM1, GDI2, GFRA1, GID8, GLO1, GMDS, GMEB1, GNA14, GNAQ, GNAS, GNGT1, GPBP1, GPC6, GPS1, GPSM2, GRHL2, GSE1, GTF2I, GTF2IRD1, H2AZ1, HACD2, HDAC8, HECW2, HERC4, HIP1,
HMCN1, HMGB1, HNRNPA1, HNRNPF, HNRNPR, HS3ST3A1, HSP90AA1, HSPA8, HSPA9, HSPB1, IFI27, IFITM3, IGFBP5, IGSF1, INPP4B, ISG15, JARID2, KCMF1, KDELR1, KDM2B, KHDC1, KHDRBS1, KIF11, KIF14, KIF18B,
KIF4A, KNL1, KNTC1, KPNB1, KRT18, KRT19, KYNU, LARP1, LDLRAD4, LGALS3BP, LLGL2, LOC112694756, LPCAT1, LPP, LRMDA, LRP10, LRPPRC, LSG1, LY6E, MACROD1, MAGI3, MALRD1, MAP3K20, MAP3K4, MAP4K5,
MAPK1, MAST4, MASTL, MBD5, MBNL3, MCM4, MCM7, MDM4, MED12L, MED13, MED27, METTL16, MGMT, MIS18BP1, MKI67, MLLT10, MLLT3, MMP16, MPHOSPH9, MPP2, MRTFA, MSI2, MTOR, MUC16, MUSK,
MYB, MYH14, MYO5C, MYO9B, MZT2A, NAALADL2, NALF1, NCAPD2, NCKAP5, NCOA6, NCOR2, NECAB1, NEMP1, NFIB, NHS, NHSL1, NME1, NOL10, NOP58, NPAS3, NPM1, NPNT, NR2F2, NRCAM, NRDC,
NRG3, NSD1, NSD2, NSMCE2, NTN1, NUCKS1, NUP107, NUP160, NUP188, NUSAP1, P4HB, PA2G4, PACS1, PAPOLA, PARD3, PARP14, PBX3, PCBD2, PDIA6, PDS5A, PDXK, PFN1, PHC3, PITPNC1, PKD1,
PLEKHA6, PLXDC2, PLXNA4, PMEPA1, POLA2, POLE2, POLR1A, POTEF, PPCDC, PPM1G, PPP6R2, PPP6R3, PRC1, PRKRIP1, PRLR, PROC, PRPF3, PRPSAP1, PRR11, PRRC2A, PRRC2C, PSMD2, PTBP2, PTGES3, PTP4A2,
PTPN11, R3HDM2, RAB22A, RAB31, RAB33B, RAD21, RAD51B, RAD51C, RANBP17, RBL1, RBM15, RERE, REV3L, RHOBTB3, RHOD, RNASE3, RNF213, RNF24, RNGTT, ROBO1, RPAP2, RPL13A, RPL38, RPN1, RPRD2,
RPS6, RSF1, RSL1D1, RSRC1, RTN4RL1, SAP130, SAPCD2, SCARB1, SCLT1, SCMH1, SCUBE2, SDK1, SEMA3C, SERPINA3, SETD2, SETDB1, SF3B1, SF3B3, SFPQ, SH3D19, SHANK2, SHISA9, SIDT1, SLC4A10, SLC6A14,
SLTM, SMARCA4, SMC4, SMIM44, SNRPB, SNX8, SPIDR, SPTBN2, SQLE, SRGAP1, SRGAP2, SRPK1, ST8SIA4, ST8SIA6, STAT1, STIL, STIP1, STMN1, STRN3, SUCLG2, SULF2, SYNE2, SYT12, TACC3, TAF15,
TAF3, TANC2, TANK, TBC1D5, TCF12, TCF7L2, TET2, TGFB2, THADA, THRB, THSD4, TLK1, TMCC1, TMEM164, TMEM64, TMPO, TNPO2, TOM1L1, TOM1L2, TOP1, TOP2A, TPD52L2, TPI1, TPR, TPX2,
TRAP1, TRIM33, TRIM56, TRPM7, TSC22D1, TUBA1B, TUBB, TUBB4B, TUBD1, TXN2, TYW1, UBC, UBE2E1, UBE2L3, UBE3A, UBE4B, UGGT1, UNK, UPF1, UPF2, USP7, UTP20, UTRN, VASP, VAV2,
VAV3, VPS51, VPS72, VTI1A, VWA8, WAPL, WASF2, WDHD1, WDR59, WDR62, WWC1, XPO1, XPO5, XRCC2, XRCC5, XYLT1, YWHAE, ZDHHC20, ZMYND8, ZNF106, ZNF367, ZNF710, ZNRF1, ZRANB3

Gene set: MCF7 TG101209 1ΜM 24H
